Organism: Mus musculus
Source: Enrichr library SysMyo Muscle Gene Sets
Set type: genes differentially expressed in disease samples or models against controls
Resource: http://sys-myo.rhcloud.com/

Down-regulated or lower (137):
Cfap20dc, Fndc5, Wnk2, Timp1, Chst14, Serpinb11, Mfap3l, Ppp1r3c, Apobec2, Scn5a, Gchfr, Stc2, Gm12863, Mrps2, Mrgprh, Srd5a1, Dpf3, 4933415J04Rik, Hmgcll1, Ctsb, Tmem167b, Prox2, D830025C05Rik, Tbc1d10c, Plekhh1,
8030453O22Rik, Lgi3, Cacnb2, Kel, Hpse, Fktn, Trex2, Itfg1, Slc4a3, Ssmem1, Acp7, Lingo3, Capn15, Ndufaf2, Rtn4r, Slc25a29, Fgf11, Cd81, Fcrl2, Atp1b1, Swsap1, Bzw2, S100a4, Tmem38a, Adam11,
Med14, Tssk1, I830077J02Rik, Trmt11, Zkscan4, Zdhhc2, Gm15622, Chd6, Sh3kbp1, Cish, Ankrd37, Pla2g7, Adamts16, Pip5k1b, Vps39, Pcp4l1, Gm37986, Lama3, Cxcl12, Pik3r1, Aldh1a2, Egln3, Ctsc, Gm10710, Cst7,
Pfkl, Abca2, Tmem210, 9230114K14Rik, Epgn, Nubp2, Pgf, Whrn, Cxcl14, Gtf3c5, Slc26a6, Spats2, Zc3h12d, Fhl2, Exd1, Ndufaf4, Dnm1l, Steap3, Slc8a1, Casp6, Homer1, Shcbp1, Kcnh2, Calm3, Gpr22,
Eno3, Inka2, Phospho2, Grb14, Aifm1, Fam78a, Lgals3, Opn4, Cited1, Emid1, Slc25a13, Dglucy, Nqo2, Lmo4, Pla2g5, Tmem87a, Vcam1, 1700016A09Rik, Slc45a4, Adcy5, Gm26752, Ace2, Ccdc141, Lvrn, D2hgdh,
Slc12a5, Ndufb7, Rab3a, Rab40b, Ankrd9, Zbtb40, Dysf, Spata6l, Lrrc3b, Pinx1, Rpl15, Tle5

Set: MGS1286 Murine heart Apelin KO aortic banding v sham GSE7781
Study: GSE7781
